Gene list: AC-83-LN99_0.01uM
Species: Homo sapiens
Database: Harmonizome dataset NIBR DRUG-seq U2OS MoA Box Gene Expression Profiles
Description: Dose=0.01uM, CID 14335632, Lymphangiogenesis Inducer;Lymphangiogenesis Inducers targeting PRKCA, RASGRP3 (Novartis, 14335632)
Link: https://pubchem.ncbi.nlm.nih.gov/compound/14335632
Set type: drug perturbation
Association: gene-drug perturbation associations by differential expression of gene following drug perturbation
Measurement: gene expression by RNA-seq

Increased expression (3):
- UBASH3A (ubiquitin associated and SH3 domain containing A)
- SF3B6 (splicing factor 3b subunit 6)
- RPS11 (ribosomal protein S11)

Decreased expression (3):
STOML2, ARMH3, C11orf68
